Irinotecan (hydrochloride)_J82
Homo sapiens, Harmonizome dataset Tahoe Therapeutics Tahoe 100M Perturbation Atlas

Irinotecan (hydrochloride) perturbation in J82 cell line (Tahoe Therapeutics)

Set type: drug perturbation
Association: gene-drug perturbation associations by differential expression of gene following drug perturbation
Measurement: gene expression by RNA-seq

Increased expression (100):
HLA-B, MYH9, TRIO, SLC12A8, GBE1, ZNF841, HLA-C, SERPINE1, H1-4, SRRM2, FLNB, SMAD3, NAV2, PLEC, LOC112694756, NCOR2, COL5A1, TMSB4X, HLA-A, ANKRD11, DSCAM, FLNA, ANKRD10, SDK1, ADM,
ACTG1, BZW1, NACA, GNPDA1, FNIP1, EIF4H, FAM219A, OPTN, PRRC2A, VEGFA, YEATS2, EIF1, PHACTR1, ZHX2, NUMA1, PFKFB3, CEP250, SEPTIN9, ZMIZ1, SHB, COL7A1, ATXN1, C6orf62, B4GALT5, GOLGA2,
UBR4, HPS3, BNIP3, POLR2A, IGFBP5, MPRIP, EEF1A1, SQSTM1, PGK1, ARRDC3, H1-2, KRT8, ABCA1, HNRNPA2B1, LUC7L3, JARID2, SRSF4, PPP1R15A, RHOA, NFE2L1, RPL11, TPM3, RAD51B, MIDEAS, AGAP1,
SRRM1, WSB1, MDC1, SLC6A6, KDM4B, MBNL2, MYOF, KRT18, AUH, SLC7A5, ITPR1, SFTPA2, LRMDA, CNOT12, CDKN2A, STC2, PLIN2, ARGLU1, TNIP1, LRRFIP1, SPTBN1, IGF1R, PPIA, SPTAN1, RPL3

Decreased expression (100):
GAPDH, FTL, HSPA5, NALF1, MT2A, FTH1, ENO1, CD44, PLOD2, MT1X, ERBIN, TXNRD1, HSP90B1, F3, EXT1, LDHA, HSP90AA1, CANX, ZFP36L1, UBC, PHLDB2, PABPC1, UGCG, ARL6IP1, SMURF2,
IGFBP3, LMAN1, HMGB1, DEK, DCBLD2, NUCKS1, IL6ST, HSP90AB1, TGFB2, RBMS3, HSPD1, ASAP1, MARCKS, IPO7, NIPBL, DIAPH3, ANXA2, CALM2, ARF4, VDAC1, FN1, VIM, KPNB1, CCND1, ABL2,
NPPB, CALM1, NEK7, GRAMD2B, CUL4B, PDIA3, DDAH1, TMSB10, RHOBTB3, CXCL8, IER3, STAU1, PTPN14, POTEF, ATAD2, PFN1, HEG1, EIF4A1, TSC22D2, BASP1, UAP1, PLCB4, YWHAB, S100A10, FOXP1,
CENPF, RNF168, PACS1, TUBA1B, SMC4, ALCAM, MORF4L2, PTGES3, SRGAP1, YBX1, UBA6, IPO5, NOP58, TMEM178B, TOP2A, RAB7A, SLC25A36, PLK2, ANKRD28, LOX, TLN1, PBX3, ZNF207, SCD, NF1
